Organism: Homo sapiens
Source: Harmonizome dataset Tahoe Therapeutics Tahoe 100M Perturbation Atlas
Set type: drug perturbation
Association: gene-drug perturbation associations by differential expression of gene following drug perturbation
Measurement: gene expression by RNA-seq

Increased expression (100):
EEF2, VEGFA, HIVEP2, HSP90AB1, CD44, FNDC3B, SERPINE1, ARRDC3, MYH9, HDAC9, ZBTB38, NAV2, EEF1A1, PCBP2, CALR, P4HA1, GBE1, TGFBI, IGFN1, SPTBN1, ASPH, PPP1R15A, MCL1, DCBLD2, MSN,
PPARD, STC1, HSP90B1, AKAP12, ADM, MKI67, KCNMA1, UBA6, ITGA2, ETS1, NFATC2, B2M, MT2A, ATP2B1, PFKFB3, TPM3, RND3, COG5, STAT1, RPL3, APLP2, PHLDA1, NR3C1, PABPC1, EFNA5,
MAP3K5, PGM3, HLA-E, RPSA, SLC2A3, LOXL2, EIF2AK2, ITGB1, GOLGA4, PALM2AKAP2, BRD2, RFX3, PICALM, GPC6, RBCK1, IGFBP7, ERRFI1, SPARC, IL6, WDFY1, SNX9, MYO10, HERC4, IRAK2, HSPA9,
SND1, APP, NFE2L1, PPP1R18, IQGAP1, MBNL1, PLOD2, GOLGB1, GADD45B, KTN1, KDM2A, SIPA1L1, P4HB, SOX9, CD59, IGF2BP3, AHI1, TGM2, CSGALNACT2, TMF1, DIAPH1, NPM1, ACTN1, MYADM, KLHL29

Decreased expression (100):
FRMD4A GAPDH CADM1 MARCKS IQCJ-SCHIP1 GLIS3 DST FTL ZMYND8 IER3 TPT1 SCD AHNAK RAI14 COL6A3 P4HA2 TMSB10 ACTG1 SLC35F3 FN1 RBMS3 EXT1 PSD3 PLIN2 IMMP2L
HSPA5 ENO1 CCBE1 BASP1 HMGA2 ATRX WSB1 SOD2 TANC2 WFDC10B COL1A1 BICC1 RPL37A HLA-B PTPRK RPL11 COL8A1 MYOF RPL35A PGK1 TRIO RPS23 SLC38A2 NRN1 VCL
NABP1 RPL38 NCKAP5 KDM5B RRBP1 SFRP1 PNISR DIAPH2 PAPPA RPS24 FBXO32 GLIPR1 CAVIN1 WTAP KRT19 LOX CUL4B DLG1 NF1 LMNA DTNA ACSL4 TENM2 MYCBP2 LSAMP
RAB7A NHS AGAP1 TULP4 AKT3 BABAM2 RBM39 PALLD FRMD5 FAM20C UBE2E2 ARFGAP3 ANKS1B TNNC1 RPL9 BBX SDK1 GNB1 ABHD12 MYLK GNAS INTS6 KIRREL3 KLF7 LOC112694756

Gene set: Ixazomib_SNU-423
Ixazomib perturbation in SNU-423 cell line (Tahoe Therapeutics)
